Organism: Homo sapiens
Source: Enrichr library LINCS L1000 Chem Pert
Set type: genes differentially expressed after treatment with a drug or compound
Resource: https://clue.io/

Up-regulated or higher (38):
ACTL7A, ADGRE3, AP3S2, ARIH1, ASTN1, CASP1, CD163, CORO1A, CPNE3, CTRL, DDOST, DMP1, DMWD, EED, EPOR, FMO2, FOLH1, GNAS, GUCY1A2, HLA-DRA, HNRNPH2, IMPG1, KHDC4, KIFBP, LSM14A,
LYRM1, ME2, NALF2, NUDT21, PAFAH1B3, PROS1, RAB31, SLC14A2, SLC25A46, SPAG7, ST3GAL5, YJU2, ZNF768

Down-regulated or lower (30):
- CIB2 (calcium and integrin binding family member 2)
- RBKS (ribokinase)
- EI24 (EI24 autophagy associated transmembrane protein)
- CDK19 (cyclin dependent kinase 19)
- CLOCK (clock circadian regulator)
- AKT1 (AKT serine/threonine kinase 1)
- NR0B1 (nuclear receptor subfamily 0 group B member 1)
- CDKN2D (cyclin dependent kinase inhibitor 2D)
- H2BC4 (H2B clustered histone 4)
- RAD50 (RAD50 double strand break repair protein)
- P4HA2 (prolyl 4-hydroxylase subunit alpha 2)
- RB1 (RB transcriptional corepressor 1)
- SKIC2 (SKI2 subunit of superkiller complex)
- IL1R1 (interleukin 1 receptor type 1)
- HAVCR1 (hepatitis A virus cellular receptor 1)
- DTNA (dystrobrevin alpha)
- SMARCA4 (SWI/SNF related BAF chromatin remodeling complex subunit ATPase 4)
- AASS (aminoadipate-semialdehyde synthase)
- H2BC8 (H2B clustered histone 8)
- GTF2E2 (general transcription factor IIE subunit 2)
- NR0B2 (nuclear receptor subfamily 0 group B member 2)
- AURKA (aurora kinase A)
- AKAP13 (A-kinase anchoring protein 13)
- ODR4 (odr-4 GPCR localization factor homolog)
- PAK4 (p21 (RAC1) activated kinase 4)
- BMAL1 (basic helix-loop-helix ARNT like 1)
- EHD3 (EH domain containing 3)
- NPR2 (natriuretic peptide receptor 2)
- GNAI3 (G protein subunit alpha i3)
- CREM (cAMP responsive element modulator)

Set: CPC011 VCAP 24H-carmofur-10.0
